Organism: Homo sapiens
Source: CM4AI KOLF21J CRISPRi Gene Perturbation Atlas, Harmonizome

Up-regulated genes (198):
CSNK1E, MSH6, HILPDA, KRTCAP2, ARMH2, C18orf63, CIROP, DMXL1, ANKAR, RGS13, SH3TC1, SRMS, CER1, OR10A5, OR5H2, RBM24, PARP4, DCAF11, BFSP2, PTPN11, GPR132, CXADR, PTBP2, HSPB2, UCHL3,
GCSAM, SCAF1, PBOV1, MAP2K4, NPHP3, PSMA8, MIP, MYL4, SLC12A3, PNLIPRP2, CCDC198, MAB21L1, TMEM255A, PON1, MRGPRX3, AQP7, GJD2, C16orf78, THEMIS, MYL10, GJA9, RAPSN, GTSF1, SLC22A11, ZNF664-RFLNA,
POF1B, ODF1, SBK3, DRD1, VWA3B, GCSAML, HTR3C, TARDBP, ITGAD, LST1, SOHLH1, SLC25A14, MYBL1, PLIN1, ERICH6B, CRLS1, PRR35, CCR8, ACP7, ZNF396, TRAIP, RERGL, SCGN, COL7A1, FCN1,
GDPD5, SERPINA12, CFP, ZNF511, PDE5A, NR2F1, CXCL2, ADRB1, TAS1R2, NPAP1, SMPD3, SAA4, H3C3, TBPL2, RNASE9, LSMEM2, COXFA4L2, DPEP2, ANKRD61, HS3ST4, SLC35G6, MYMK, RSPO1, SLCO2B1, PCDHA7,
FBXO39, ERFL, PIGR, SLC7A9, HORMAD1, KLRK1, NAPRT, GPR83, TLX3, PRSS38, JAML, TAGAP, FRAS1, EIF3C, TRIM15, S100G, TRPC7, DNAH8, GLOD5, ABCC12, APOBEC1, LANCL3, SPAG8, IRF5, CH25H,
NXPE1, APOL5, PAQR8, CLDN22, CPO, GATA6, HCRTR2, GPR33, TIAL1, G6PC2, UNG, SDC3, SOX14, WFDC9, GOLGA6B, IL17B, KLK15, HMX1, LRRC38, SYTL4, AKR1C2, RASA4, AGAP1, SCRT2, MRC1,
OR52N4, GCGR, CATSPERT, LRRC71, TBL1X, GSC2, DDX42, UBE2Q1, CIMIP2C, DYNLRB2, MMRN1, ZNF703, SUPT6H, ITPKA, SLC2A5, SCPEP1, ALG10B, FGFBP2, FGD2, CYP2C19, TRPM8, LGALS4, CALML5, GABRA6, POTEJ,
CATSPER1, TUBGCP6, GOLGA8R, OR2AG2, CDK5R2, SMG6, MSRB1, NOS1, CCDC116, LY6L, WDR5, PIMREG, SCAF11, MRGBP, ZSCAN26, ZNF695, MGAM2, ANKS4B, HAVCR1, ZNF735, KCNA7, NSG1, CXorf65

Silenced gene: GALNS
